# BRD-K86456986_5,7-difluoro-6-methoxy-2,3,4,9-tetrahydro-1H-pyrido[3,4-b]indol-1-one KLK-46_VCAP_6.0_h_10.0_um

Organism: Homo sapiens
Source: Harmonizome dataset LINCS L1000 CMAP Signatures of Differentially Expressed Genes for Small Molecules
Set type: small molecule perturbation
Association: gene-small molecule associations by differential expression of gene following small molecule perturbation
Measurement: gene expression by L1000 assay

Increased expression (19):
1060P11.3, ANGPT2, AURKB, CORO1A, CX3CR1, DLK1, EDN1, FABP5, FCGBP, KCTD12, LOC100505650, MARCKS, MUC16, PECAM1, PEG10, PEG3, PELI1, PLEKHM1, SCG2

Decreased expression (14):
- ALDH1A1 (aldehyde dehydrogenase 1 family member A1)
- ARPP19 (cAMP regulated phosphoprotein 19)
- CHPT1 (choline phosphotransferase 1)
- CPM (carboxypeptidase M)
- DRAM1 (DNA damage regulated autophagy modulator 1)
- GABARAPL1 (GABA type A receptor associated protein like 1)
- GLRX (glutaredoxin)
- KRT18 (keratin 18)
- MSMB (microseminoprotein beta)
- PCCB (propionyl-CoA carboxylase subunit beta)
- PPM1H (protein phosphatase, Mg2+/Mn2+ dependent 1H)
- STAT6 (signal transducer and activator of transcription 6)
- STOM (stomatin)
- VDAC1 (voltage dependent anion channel 1)
